Organism: Homo sapiens
Source: Harmonizome dataset Tahoe Therapeutics Tahoe 100M Perturbation Atlas
Set type: drug perturbation
Association: gene-drug perturbation associations by differential expression of gene following drug perturbation
Measurement: gene expression by RNA-seq

Increased expression (100):
- HSP90B1 (heat shock protein 90 beta family member 1)
- GAPDH (glyceraldehyde-3-phosphate dehydrogenase)
- FTH1 (ferritin heavy chain 1)
- HSP90AB1 (heat shock protein 90 alpha family class B member 1)
- HSP90AA1 (heat shock protein 90 alpha family class A member 1)
- HSPA5 (heat shock protein family A (Hsp70) member 5)
- MT2A (metallothionein 2A)
- RPL26 (ribosomal protein L26)
- ERRFI1 (ERBB receptor feedback inhibitor 1)
- EEF2 (eukaryotic translation elongation factor 2)
- TXNRD1 (thioredoxin reductase 1)
- AHNAK (AHNAK nucleoprotein)
- MACF1 (microtubule actin crosslinking factor 1)
- FMNL2 (formin like 2)
- WWTR1 (WW domain containing transcription regulator 1)
- RPS3 (ribosomal protein S3)
- CAPRIN2 (caprin family member 2)
- RPS6 (ribosomal protein S6)
- APP (amyloid beta precursor protein)
- PABPC1 (poly(A) binding protein cytoplasmic 1)
- RPS8 (ribosomal protein S8)
- RACK1 (receptor for activated C kinase 1)
- RPS12 (ribosomal protein S12)
- EZR (ezrin)
- CANX (calnexin)
- NPM1 (nucleophosmin 1)
- SPAG9 (sperm associated antigen 9)
- SRRM2 (serine/arginine repetitive matrix 2)
- FTL (ferritin light chain)
- P4HB (prolyl 4-hydroxylase subunit beta)
- TM4SF1 (transmembrane 4 L six family member 1)
- GARS1 (glycyl-tRNA synthetase 1)
- IGF2BP2 (insulin like growth factor 2 mRNA binding protein 2)
- ASAP1 (ArfGAP with SH3 domain, ankyrin repeat and PH domain 1)
- RPL37A (ribosomal protein L37a)
- ENO1 (enolase 1)
- HSPA8 (heat shock protein family A (Hsp70) member 8)
- TPT1 (tumor protein, translationally-controlled 1)
- EMP1 (epithelial membrane protein 1)
- EREG (epiregulin)
- KTN1 (kinectin 1)
- DST (dystonin)
- RPL5 (ribosomal protein L5)
- RERE (arginine-glutamic acid dipeptide repeats)
- PSD3 (pleckstrin and Sec7 domain containing 3)
- BNIP3L (BCL2 interacting protein 3 like)
- RPS18 (ribosomal protein S18)
- MYH9 (myosin heavy chain 9)
- LOC112694756 (uncharaterized LOC112694756)
- ZBTB38 (zinc finger and BTB domain containing 38)
- JMJD1C (jumonji domain containing 1C)
- HSPA9 (heat shock protein family A (Hsp70) member 9)
- DNAJC5 (DnaJ heat shock protein family (Hsp40) member C5)
- ZEB1 (zinc finger E-box binding homeobox 1)
- HDLBP (high density lipoprotein binding protein)
- RPS29 (ribosomal protein S29)
- RPS23 (ribosomal protein S23)
- EIF1 (eukaryotic translation initiation factor 1)
- GOLGB1 (golgin B1)
- RPL36 (ribosomal protein L36)
- MYOF (myoferlin)
- HOMER1 (homer scaffold protein 1)
- NAP1L1 (nucleosome assembly protein 1 like 1)
- KDM3A (lysine demethylase 3A)
- PRRC2C (proline rich coiled-coil 2C)
- PDIA6 (protein disulfide isomerase family A member 6)
- DYNC1H1 (dynein cytoplasmic 1 heavy chain 1)
- ATP2B4 (ATPase plasma membrane Ca2+ transporting 4)
- ANXA2 (annexin A2)
- CALR (calreticulin)
- RPL18 (ribosomal protein L18)
- RPL7A (ribosomal protein L7a)
- PLEKHA4 (pleckstrin homology domain containing A4)
- YWHAZ (tyrosine 3-monooxygenase/tryptophan 5-monooxygenase activation protein zeta)
- BZW1 (basic leucine zipper and W2 domains 1)
- CFLAR (CASP8 and FADD like apoptosis regulator)
- HSPD1 (heat shock protein family D (Hsp60) member 1)
- AREG (amphiregulin)
- EEF1A1 (eukaryotic translation elongation factor 1 alpha 1)
- LOXL2 (lysyl oxidase like 2)
- DSCAM (DS cell adhesion molecule)
- HDAC9 (histone deacetylase 9)
- TSC22D2 (TSC22 domain family member 2)
- BRD2 (bromodomain containing 2)
- ANGPTL4 (angiopoietin like 4)
- RPL12 (ribosomal protein L12)
- IGF2BP3 (insulin like growth factor 2 mRNA binding protein 3)
- BCAR3 (BCAR3 adaptor protein, NSP family member)
- EIF4G1 (eukaryotic translation initiation factor 4 gamma 1)
- ZSWIM6 (zinc finger SWIM-type containing 6)
- TRIP12 (thyroid hormone receptor interactor 12)
- RPS27A (ribosomal protein S27a)
- KRT18 (keratin 18)
- GPRC5A (G protein-coupled receptor class C group 5 member A)
- SPTAN1 (spectrin alpha, non-erythrocytic 1)
- UAP1 (UDP-N-acetylglucosamine pyrophosphorylase 1)
- RPS17 (ribosomal protein S17)
- PODXL (podocalyxin like)
- YBX1 (Y-box binding protein 1)
- SQSTM1 (sequestosome 1)

Decreased expression (100):
SEMA3A HLA-B TP63 SERPINE1 POTEF CADM2 IMMP2L STAT1 PTMA TMSB10 IL1RAPL1 NUCKS1 EGR1 EIF2AK2 HLA-A RASSF8 RIGI RAB27B TTC28 DPYD HMGA1 WARS1 SERPINA3 TAPBP ZC3HAV1
RAD51B PLSCR1 TNS3 SDK1 ANKRD12 CENPF DPH6 NFAT5 IFI6 DIAPH3 FOSL1 ADAM10 SEMA3C PNPT1 DLG1 RNF213 EXOC4 KHDRBS1 TPRG1 ZMYND8 ALDH7A1 GNAS SMCHD1 GNGT1 ZFP36L1
SRGAP1 HLA-E PFN1 ISG15 SMIM44 VIM ZMIZ2 RFC3 DEK CUX1 TUBA1B EPHA4 ARL4C NR2F1 NPAS2 LY6E LGALS3 RPS21 FOXN3 IFIH1 HMGB1 PRRC2B CALD1 COL5A2 SLC25A37
TNFAIP3 PATJ FERMT1 RPL39 TUBB PIAS2 EFNA5 TIMP2 PHLDA1 PTK2 EGFR CTSD GATAD2B CSMD3 IFITM1 TOP2A ANKIB1 PARP14 CTSC TAS2R14 PMP22 SAMHD1 EHBP1 TPM4 PABPN1

Gene set: TAK-901_MIA PaCa-2
TAK-901 perturbation in MIA PaCa-2 cell line (Tahoe Therapeutics)
